Organism: Homo sapiens
Source: CM4AI KOLF21J CRISPRi Gene Perturbation Atlas, Harmonizome

Up-regulated genes (212):
TBX20, TMED6, ZNF831, CRX, TEX35, C11orf91, SOX14, TEX19, LAMP5, SPANXC, THRSP, CASP5, MEP1B, DRAXIN, RGCC, LOC122539214, INCA1, FA2H, PRB2, ANO9, FYTTD1, ATOH8, C7orf33, BTNL2, PEX26,
AMER3, MTMR1, RCSD1, DDX4, SCN10A, GOLGA6B, TMPRSS11A, HAPSTR2, AMBN, TP73, MLANA, TNFSF9, STARD5, LYL1, SVEP1, CD48, RGL4, TRIM7, RAET1E, GPR101, ZNF341, SPMIP10, NKTR, MVP, NR3C2,
CYP2D6, GDF10, TP53I11, PSTPIP1, LY6H, C6orf58, BGN, PTGDS, SOX7, TNFRSF1B, CIMAP1B, TRPC3, CHRNA6, ENTPD3, ANKRD7, CCDC186, MST1, AGBL4, ABCC11, GBA3, C2orf69, IFIT2, MEP1A, ERAP2, CCNA1,
A1CF, ABCA4, CBY3, SEPTIN3, DAW1, MEOX1, DEFB108B, HBA2, HDGFL2, KLF1, GRN, APOL6, DRD5, ZNF281, PGAM5, SLC26A4, SLC35A1, SNX16, THEM5, LIMCH1, C6orf118, LCT, MAP3K19, ZBED6, GPAT2,
GARNL3, CIDEB, ITIH6, IFITM10, LUZP1, HCN2, GATA2, CD300LF, NOX1, SREK1, LOC124900192, ABCA10, F5, PANX2, VANGL2, REN, FUT3, KMT5C, RNF166, FAM110D, DNAL1, FAM3D, MEIG1, POTEC, CFAP47,
PGAM2, ZMYND15, SCN4A, SLC45A2, SHC4, NKG7, IL5RA, PCDHB15, C19orf67, COX6A2, CH25H, SRL, MYZAP, CRIP2, DPY19L1, AMER2, ITFG1, SPINT3, TMEM38B, OR52N2, DLK2, HIC1, IHO1, MSH4, SCUBE2,
TCF23, TMEM270, DNAJB13, CHADL, KCTD4, TSPAN17, DRD2, PCDHA8, CIITA, ERFE, SCNN1G, ADAR, CBLN3, DRICH1, C4orf50, CRYGB, NUDT18, NPIPB15, ISM2, SLC5A7, CNTN5, FAM186B, AK6, ZAR1, CST7,
GPAT3, FABP12, KCNA7, ART1, FAP, MAPRE1, SPATS1, KAT14, SMC4, GRAP2, MYG1, SLC39A12, FNDC1, RESP18, CHRND, CCL25, PLEKHA5, AQP6, CCSAP, INSL6, SPAG4, PCDH12, ANKRD33, RAB36, TBX22,
HLA-DPA1, PKP4, LRRTM2, EVPL, MIP, BTNL8, RTP1, NDST4, XCR1, C2CD2L, RNF17, CELF3

Silenced gene: GPR173
